Organism: Homo sapiens
Source: Enrichr library RNAseq Automatic GEO Signatures Human
Set type: genes differentially expressed between conditions of a GEO RNA-seq study

Up-regulated or higher (250):
ABCA13, ABHD12B, AC008074.5, AC012314.19, AC068491.3, ACE2, ACOT13, ACVRL1, ADPRH, AGTRAP, AKTIP, APH1B, ARHGAP24, ASGR2, B4GALT4, BATF, BCL2L15, BEND7, BIRC5, BMX, BPI, BTN1A1, C11orf42, C1GALT1C1, CALB1,
CAPG, CASP1, CBR1, CC2D2B, CCDC121, CCR2, CCT5, CD24, CD58, CDC25A, CDC45, CDC6, CDK1, CEP170, CEP55, CFAP43, CFAP58, CGAS, CHRNA2, CHUK, CKLF-CMTM1, CLEC5A, CMTM1, CNIH4, COL17A1,
CORO6, CPEB3, CREG1, CRISPLD2, CRYBG1, CSRP2, CTSA, CTSD, CYBB, DAAM2, DCPH1, DDIAS, DEFA1B, DHCR24, DHFR, DNAJC13, DPYD, DSE, DUSP3, EDEM2, EEF1A1P32, ETFBKMT, EXOC1, F2RL1, FAM20C,
FAM47E-STBD1, FEZ2, FIG4, FLVCR2, GALNT3, GALNT7, GAPT, GASK1B, GCNT1, GLRX, GNS, GPD2, GPR141, GRB10, GSR, GSTO1, GTF2H2, GUCY2C, H1-5, H1-6, H2AC13, H2AC14, H2AC16, H3C2, H3C3,
H3C7, H3C8, H4C13, H4C2, H4C8, H4C9, HACD4, HFE, HGF, HHEX, HK1, HLA-W, HSD17B4, HSPE1P18, IDH1, IFI27, IFI30, IFT20, IL15, IL18, IL18RAP, IQGAP3, IRAK3, ITGAM, JAK2,
KCNE1, KCNE3, KCNJ2, KCTD12, KDM1B, KIAA0040, KIF2C, KLF4, KRT8P26, LCN2, LGALS1, LGALSL, LHFPL2, LIMK1, LMO4, LOC102723475, LRPAP1, LRRC70, LSAMP, LTA4H, LTF, MCMBP, MCTP1, MEF2A, MICD,
MILR1, MITD1, MMP9, MSRB2, NAB1, NAIP, NCKAP1L, NCOA3, NDUFAF1, NLRC4, NOXRED1, NRADDP, NSF, NUDT16L2P, NUP58, PAPPA2, PDLIM1P4, PIWIL4, PKM, PLA2G4A, PLBD1, PLXDC2, PPID, PRDM8, PRDX3,
PRKAG1, PTBP2, PTGFR, RAB39A, RASGEF1A, RBMS1P1, RCAN1, RGL1, RHOU, RHPN2, RIMOC1, RNASE2, RP11-1074O12.1, RP11-272L13.2, RP11-272L13.4, RP11-476C8.2, RP11-605P22.1, RP11-647O20.1, RP11-848G14.2, RP4-576H24.2, SAPCD2, SCD, SEC63P1, SERPINB10, SFRP1,
SHOC1, SLC1A3, SLC35A1, SLC43A3, SLFN12, SLITRK4, SMARCD3, SMIM8, SMUG1, SNTB1, SNX27, SOWAHD, SPATA20, ST3GAL6, STAM2, STS, STYXL1, TCAIM, TCN2, TFEC, TGFA, TICAM2, TLR10, TLR5, TMEM140,
TMEM144, TMEM165, TMEM252, TMEM60, TMLHE, TOX4P1, TPP1, TPST1, TRIM34, TRMT1L, TUFT1, UBA3, UBE2T, UPP1, VIPAS39, VNN1, VPS54, XKR3, XRCC4, ZDHHC12, ZDHHC19, ZFYVE26, ZNF230, ZNF396, ZNF804A

Down-regulated or lower (250):
A2M, ABLIM1, AC002400.1, AC005086.2, AC093838.4, ADAM23, ADAMTS10, AFF3, AK5, AKT1S1, AKT3, ALOX12, ALOX15, AMIGO1, AMZ1, ANKRD30BL, ANKRD36, ANKS6, APBA2, APBB1, ASXL1, ATL2, ATP1A3, ATP2B1, AXIN2,
AZIN2, BACE2, BACH2, BCL11B, BCL9L, BRD4, C12orf57, CA11, CACNA1C, CACNB4, CACNG6, CAMK4, CAND2, CARNS1, CCDC141, CCR7, CD28, CD5, CD6, CD7, CDIP1, CHD6, CHIC1, CNKSR2, COL6A2,
CRIP2, CROCC2, CTD-2146O16.1, CXCR5, CYP2T1P, CYSLTR2, DENND11, DHRS3, DNAJA4, DOCK9, DOT1L, DSC1, DTHD1, DTX4, DUSP2, DYRK2, EDAR, EEIG1, EID3, EPPK1, ETS1, FAM153B, FAM86B3P, FBXO32, FCER1A,
FCGBP, FCMR, FOXN3, FZD3, GALNT12, GALR2, GCNT1P3, GCNT4, GDF11, GPA33, GPR153, GPR183, HABP4, HEMGN, HOOK1, HPCAL4, IKZF2, IL23A, IL24, IL5RA, IL7R, ITK, ITPKB, JADE2, KIF22,
KLF12, KLHL13, KLRG1, KRT2, KRT8P42, LBHD1, LEF1, LGALS12, LLNLF-176F2.1, LRATD2, LY9, MAGEE1, MAL, MAP3K9, MARCHF9, MARCKSL1, MEF2D, MGAT4A, MICAL2, MICU3, MIDN, MIP, MLLT3, MMP23B, MNT,
MSI2, MYBL1, MZT2A, NCR3, NELL2, NMT2, NOG, NOL11, NR1D1, NR3C2, NR4A1, NRXN1, NSG1, NUAK1, OVGP1, OXNAD1, P2RY10, PASK, PATJ, PCDHAC1, PDGFD, PGCKA1, PHKG1, PHLDB2, PID1,
PILRB, PITPNC1, PLAAT5, PLCH2, PLD4, PLXNA1, PLXNA4, PMAIP1, POU6F1, PRKY, PRR29, PRSS33, PTCH2, PVRIG, PZP, PZP2P, RASGRF2, RBBP4P1, RCAN3, REXO1, RFTN1, RGPD3, RHOF, RP11-1023L17.2, RP11-255H23.2,
RP11-402J7.2, RP11-558F24.2, RP11-635N19.2, RP11-701H24.9, RP11-75L1.2, RP5-1187M17.10, S1PR1, SARDH, SBK1, SEC14L2, SELENOM, SEMA4C, SERPIND1, SH2B2, SH2D2A, SIDT1, SIGLEC10, SKI, SLC22A23, SLC39A10, SLC41A1, SLC4A7, SNED1, SNPH, SNX9,
SPOCK2, SPON1, SRSF8, TARS2, TATDN2P2, TBC1D19, TBC1D4, TCEA3, TCF7, TENT4A, TIGIT, TJP3, TMEM107, TNF, TNFRSF13C, TNRC6C, TP53INP2, TRABD2A, TRAJ10, TRAJ22, TRAJ28, TRAJ33, TRBV12-4, TRERF1, TRMT2B,
TRMT61A, TSEN54, TSPAN7, TSPYL2, UBE2I, USP11, USP36, UST, WNT7A, XCL1, ZBED2, ZBTB25, ZBTB4, ZBTB7A, ZC3H12D, ZFPM1, ZFYVE28, ZFYVE9, ZIC5, ZNF540, ZNF609, ZNF815P, ZNF827, ZNF831, ZXDA

Gene set: Neutrophils Infected Iav Using GSE108807 1
Study: GSE108807
